Organism: Mus musculus (genes given as human orthologs)
Source: Harmonizome dataset GEO Signatures of Differentially Expressed Genes for Gene Perturbations
Set type: gene perturbation
Association: gene-gene associations by differential expression of gene A following perturbation of gene B
Measurement: gene expression by microarray

Increased expression (248):
ABCA6, ADAMTS12, ADGB, ADGRF1, AGMO, AGR3, AGT, AK7, AKAP14, ANKH, ANXA2, APOH, ARMC3, ASCL1, ATP1B2, ATP6V1H, B4GALT7, BBOF1, BIRC7, C1QTNF1, C1S, CACUL1, CAPSL, CARHSP1, CBLN3,
CCDC39, CCDC93, CCL2, CCNO, CDC42BPB, CFAP184, CFAP263, CFAP52, CFAP65, CFH, CHD8, CHSY3, CLK2, CLTC, CNN3, COXFA4L2, CREBL2, CRH, CSTB, CYBB, DDIT4, DDX3Y, DDX4, DEUP1, DHX57,
DHX58, DKK2, DKK3, DMKN, DMP1, DNAH12, DNAH6, DNAI2, DNAI3, DNAJA1, DNAJB13, DNALI1, DRC1, DRC12, DRC9, DYNLRB2, ECSCR, EEF2KMT, EFEMP1, EFHC1, EIF4B, EIF4E2, ELAVL4, ELMOD1, ELOVL5,
EML5, ENKUR, ENO4, EPYC, ERP44, ESD, EXOSC2, EXT1, EYA2, FAM124B, FAM162B, FAM171B, FAM222A, FAM47E, FMNL3, FOXJ1, FRYL, FXYD5, GBP4, GDE1, GINM1, GLCCI1, GLI2, GMFB, GPR151,
H19, HCLS1, HDC, HMOX1, HSPA2, HSPA4L, IGSF9, IL9, ILKAP, INA, IQUB, KBTBD6, KCNIP4, KCNK4, KDM5D, KLHL20, KRT13, KRT20, KRT4, KRT6B, L1CAM, LONRF2, LRGUK, LRRC23, LRRC34,
LRRC36, LRRC46, MAMDC2, MAN1A2, MAP3K20, MAP3K8, MAPK9, MAPT, MED26, MEGF9, MEIG1, METAP1D, MFSD6, MICAL3, MIF, MMP13, MORN1, MORN3, MORN5, MYB, NAPB, NCKIPSD, NCOA1, NEK8, NFKBIA,
NKX2-1, NME5, NPC2, NRSN1, NUDT4, ODAD2, ODAD4, OR51E2, P2RX3, PAK6, PGLYRP1, PHEX, PHOX2A, PHOX2B, PIH1D2, PIWIL2, PLA2G2C, PLET1, POLR1B, PON2, PPIL6, PPP1R3C, PPT1, PRPH, PSME4,
RBM5, RBP4, RIIAD1, RNF145, RNF39, RNF4, RPL38, RSPH1, RSPH4A, RTN1, S100A6, SAMD14, SCG2, SCG3, SECISBP2, SERPINE1, SERPING1, SGCE, SLC16A14, SLC26A4, SLC45A3, SLITRK1, SNED1, SNX10, SOX13,
SPA17, SPAG6, SPAG8, SPP1, SRSF1, SSU72, STMN2, STMN3, STMN4, SYPL2, SYT4, TASOR, TEAD3, TEKT1, TEKT4, TGFB2, TGFBR3, TMCO2, TMEM179, TMEM212, TMEM26, TMOD2, TPRKB, TRAF1, TRAK2,
TSNAX, TSNAXIP1, TSPYL1, TTC21A, TTC29, TTPAL, UBE2N, UGGT2, UPK3A, VANGL2, VIP, VIT, VMP1, WSCD1, ZBTB40, ZCCHC9, ZMYND10, ZMYND12, ZNF384, ZNF474, ZNF655, ZNF804A, ZNF878

Decreased expression (204):
ABCG5, ABLIM3, ACTA1, ADAMTS20, ADCY3, ADCY8, ADGRL2, AK1, AKT1, AP4B1, ARHGAP36, ARL6IP6, ATP1B4, B3GNT8, B4GALNT2, BBS5, BLTP3B, BRI3, C1QTNF7, C2CD4C, CA2, CACNA2D3, CALR, CAV3, CAVIN1,
CBX4, CCDC137, CCNI, CDC6, CDC73, CDCA5, CDH4, CENPM, CEP57L1, CLDN1, CLDN22, CLDN5, CLIC4, CLN6, COMMD3-BMI1, CPA3, CRYGD, CSRP1, CYP26B1, DEPDC1B, DERL3, DIAPH3, DLX2, DUSP16, DUSP9,
ECD, EDEM1, EMC1, EME1, ENAM, ERMARD, FABP4, FAF2, FAM199X, FBLN5, FBN1, FBXL2, FBXO44, FBXO5, GCSAM, GDF10, GDPD2, GEN1, GIMAP4, GLIPR1L2, GREM2, GSR, H2AZ2, HASPIN, HBE1,
HBZ, HS3ST1, HSPB3, HTR5A, IDH1, IGFALS, IGFBPL1, IL17B, IL33, ITGA4, ITM2C, JMY, KCNF1, KL, KMT5B, KRIT1, KRT26, LMOD3, LOC100129924, LRFN5, LRP5, LRRC4, LRRK1, LYSMD3, LYVE1,
LYZ, LZTFL1, MAPK12, MAU2, MED10, MEI1, METTL24, MFN2, MLH1, MND1, MTFR2, MTUS2, MUSTN1, MYBPH, MYF5, MYF6, MYH3, MYH7, MYH8, MYL11, MYOT, N4BP2L2, NAP1L2, NARS1, NBR1,
NCAPG, NDC80, NEB, NFE2, NOP10, NR5A2, NSA2, ORMDL2, OSGEP, PANK2, PBDC1, PDZRN3, PLA2G1B, POU2F1, PPP1R16A, PRELID2, PREPL, PRRG2, PTGDS, PTPN1, PTPN9, RAB11A, RAB11FIP5, RAB8B, RASL11B,
RNF2, RPL26, RPS19, RRAD, RTL8C, RUMY1, RUNX3, SAT1, SEC24A, SERTAD4, SHMT2, SIK2, SLC1A2, SLC35E1, SLC38A9, SNX13, SNX4, SPOCK1, SPSB4, STAG3, SWSAP1, SYNPO2L, TBC1D20, TBC1D9B, TCEAL7,
TEK, TFAP2B, THBS4, TIGD3, TMEM132C, TMEM178A, TMEM182, TMEM74B, TNFSF11, TNMD, TNNC2, TNNT1, TNNT3, TRIL, TSPAN31, TTN, UNC45B, USP22, UTRN, UVSSA, VPS51, VWA2, WNT10B, XPOT, ZBED5,
ZFP37, ZNF799, ZPBP, ZXDC

Gene list: TGFB2_KD_GDS4483_351_mouse_Embryonic palatal tissue
Study: GDS4483
Link: http://www.ncbi.nlm.nih.gov/geo/query/acc.cgi?acc=GDS4483
